Gene set: CPC001 HCC515 24H-diphenyleneiodonium chloride-10.0
Species: Homo sapiens
Database: Enrichr library LINCS L1000 Chem Pert
Set type: genes differentially expressed after treatment with a drug or compound
Resource: https://clue.io/

Up-regulated or higher (76):
HDAC6, BCR, B9D2, ACTB, ABCA6, FAM234B, ACAA2, GGCX, ATP2B1, CDH3, SMC1A, LAMA2, MFNG, UBQLN2, EI24, ARHGAP25, LIMK1, DKK3, IFNA2, TCF12, SH3BP5, COPS7A, NALF2, CTDSP2, CD3E,
POLD4, ASMT, PTK2B, SYK, CCL25, F3, CHRNB1, ATP9A, ENPP1, NOSIP, CLN8, CDX1, C1orf54, CTDSPL, ABCA5, CDC14B, MAPKBP1, GRN, COPS7B, SSBP2, CLCNKB, CA4, ASRGL1, CDH6, PPP2R5D,
AMDHD2, ERLIN1, ARPC4, ATP2A3, ALPL, CDHR1, XPNPEP2, FEV, CST8, ATXN2L, RAP1GAP, TAF4, ACKR4, ATAD2, AKR1A1, APC2, CEP76, RAC2, GPR63, BBS9, DCAF11, FDFT1, HTR5A, TMEM161A, EDEM3,
AKIRIN2-AS1

Down-regulated or lower (41):
- NPHS2 (NPHS2 stomatin family member, podocin)
- OXCT1 (3-oxoacid CoA-transferase 1)
- AURKA (aurora kinase A)
- DAXX (death domain associated protein)
- CDK10 (cyclin dependent kinase 10)
- ANK2 (ankyrin 2)
- CEP135 (centrosomal protein 135)
- BBS7 (Bardet-Biedl syndrome 7)
- CENPC (centromere protein C)
- CHML (CHM like Rab escort protein)
- EML3 (EMAP like 3)
- EHF (ETS homologous factor)
- ECEL1 (endothelin converting enzyme like 1)
- CD6 (CD6 molecule)
- TRIB1 (tribbles pseudokinase 1)
- CENPN (centromere protein N)
- SMYD3 (SET and MYND domain containing 3)
- IGSF3 (immunoglobulin superfamily member 3)
- ARHGAP15 (Rho GTPase activating protein 15)
- ELF4 (E74 like ETS transcription factor 4)
- ANAPC5 (anaphase promoting complex subunit 5)
- GLRX (glutaredoxin)
- TRPV6 (transient receptor potential cation channel subfamily V member 6)
- KDELR2 (KDEL endoplasmic reticulum protein retention receptor 2)
- NRIP3 (nuclear receptor interacting protein 3)
- PLEKHH3 (pleckstrin homology, MyTH4 and FERM domain containing H3)
- GABRR2 (gamma-aminobutyric acid type A receptor subunit rho2)
- CD86 (CD86 molecule)
- CCNC (cyclin C)
- NOLC1 (nucleolar and coiled-body phosphoprotein 1)
- AKAP13 (A-kinase anchoring protein 13)
- CEP57 (centrosomal protein 57)
- PAPPA2 (pappalysin 2)
- LHX1 (LIM homeobox 1)
- ARHGAP35 (Rho GTPase activating protein 35)
- BCLAF1 (BCL2 associated transcription factor 1)
- HFE (homeostatic iron regulator)
- DECR2 (2,4-dienoyl-CoA reductase 2)
- CNPPD1 (cyclin Pas1/PHO80 domain containing 1)
- SCRN1 (secernin 1)
- CD8A (CD8 subunit alpha)
